Organism: Homo sapiens
Source: CM4AI KOLF21J CRISPRi Gene Perturbation Atlas, Harmonizome

Up-regulated genes (404):
ABCB1, ABCD1, ACAP1, ACRV1, ACSBG1, ACSF3, ADAMTS6, ADCYAP1R1, ADGRG6, ADHFE1, AFG2A, AGA, AGBL2, AGBL5, AGGF1, AHNAK, ALDH5A1, ALDOA, ALDOC, ANKRD33B, ANKRD45, ANXA4, AQP11, ARAP1, ARL17B,
ARSB, ASB13, ASGR1, ASIP, ASPHD2, ATL1, ATP10A, ATP13A1, AXIN1, B3GALT2, BAD, BAMBI, BCL11B, BHLHE41, BICD2, BMP5, BOK, BSCL2, C20orf144, C22orf15, C6orf89, CC2D2A, CCDC107, CCDC124, CCDC15,
CCDC180, CCDC57, CCL26, CD302, CDH23, CDR2, CDR2L, CEP164, CHMP3, CHMP4A, CHMP6, CHPF, CIAO3, CIART, CIMAP3, CKAP2L, CLDN12, CLK2, CMTR2, CNGA1, COIL, COL4A3, COL5A1, COLGALT1, COMMD8,
CPEB1, CPM, CRHR2, CRIP2, CSTF2T, CXorf38, DCHS1, DCLRE1C, DCP1B, DDHD2, DDX25, DECR2, DMWD, DNAAF19, DNAH3, DNAJC30, DNAL4, DNASE1L1, DPY19L2, DRC3, DTX4, DYNLT5, EDEM1, EDNRA, ELOVL4,
ELP1, EME1, ENC1, ENDOV, ENPP6, ENTPD4, ERVMER34-1, ETAA1, FAM194C, FANCF, FEM1C, FHL1, FKBP2, FLRT2, FLT1, FNDC8, FOXI3, FSBP, FUOM, GAB2, GALNT4, GALNT6, GCNA, GEM, GEMIN8,
GGCX, GIN1, GK, GOLT1A, GOT2, GPC1, GPR153, GPX3, GUCY1A2, H2BC6, H2BC9, HAUS5, HBQ1, HDAC10, HECA, HECTD3, HEXA, HLA-F, HMGXB3, HPCAL4, HS3ST3A1, HSD11B1L, HSPBP1, HSPD1, IDUA,
IFRD1, IFT27, IFT46, IGFBP2, IGHMBP2, IL1R1, INAVA, INTS4, IQGAP3, IRF2BP2, ITIH5, ITPKB, JAK3, KANK2, KBTBD8, KCNV2, KCTD19, KDM1B, KLHDC9, KLHL20, KLHL27, KLHL32, KMT2D, KRR1, KRT80,
L3MBTL2, LAMA4, LAMTOR3, LAP3, LEFTY2, LIN7A, LIN7B, LKAAEAR1, LNPK, LNX1, LPIN1, LRP3, LRRN3, LTB4R, LZTFL1, M6PR, MAFB, MANEAL, MAP6, MAP9, MAPK12, MBD3, MDFI, MED16, MED22,
MFSD6, MINK1, MIXL1, MLLT6, MOCS1, MPHOSPH8, MPP7, MRPL1, MRPL46, MTHFD2, MVP, MYCBPAP, NECAP2, NEURL2, NHERF4, NHLH2, NKRF, NOC2L, NOL4L, NOX4, NPAS1, NPFFR1, NPY1R, NQO1, NR1D1,
NRM, NT5C, NUTM1, NUTM2D, ODF2, OLFML1, OMD, OR2V1, OTOGL, PALM, PAQR8, PARP11, PBX2, PCDHA10, PCNX2, PDRG1, PECR, PER2, PEX39, PIGH, PLEKHF1, PLEKHG6, PLEKHH3, PLEKHM3, PLS1,
PLXNB1, POC5, POLR3B, POPDC1, PPP1R13B, PPP1R1C, PPP1R3E, PRKAR1A, PRMT3, PRRT3, PRTG, PSME1, PTCD2, PTGR3, PTPN7, PUSL1, RAC2, RAPGEFL1, RASL10B, RBBP9, RBP5, RFK, RGN, RGS19, RHOBTB1,
RHOG, RINL, RIPK2, RNASEH2B, RNF139, RNF215, RPS11, RUNX3, S1PR2, SACK1F, SCNN1G, SEMA4C, SETD1A, SETD1B, SETDB2, SH3BP2, SH3PXD2B, SHISAL2B, SIAH2, SIM1, SIX1, SLC26A6, SLC27A6, SLC29A2, SLC2A2,
SLCO1A2, SLCO1B1, SMG8, SNN, SNX32, SOCS6, SP2, SP5, SPDYE10, SPDYE5, SPIRE2, SPSB3, SPTB, ST6GALNAC4, ST6GALNAC6, STBD1, STK40, STMP1, STOML1, STX12, SUFU, SYT15B, SYT7, TAB3, TACR1,
TBC1D7-LOC100130357, TEC, TEDC2, TEN1, THSD7A, TICAM2, TIGD7, TIMM10, TIMM23B, TIMM44, TIMM8A, TLCD4, TMED7, TMED9, TMEM18, TMEM240, TMEM25, TMEM278, TOE1, TP53RK, TPCN1, TRAPPC6B, TRDMT1, TRPM6, TRPV1,
TSPAN11, TSPAN14, TUBG1, U2SURP, UBALD1, UROS, VAMP1, VARS2, VKORC1, VMA12, VPS28, VPS33A, WARS2, WDR25, WDR86, WFS1, WIPF1, WWOX, XPO7, YARS1, ZBTB18, ZBTB49, ZC2HC1C, ZC3HC1, ZCCHC24,
ZFAND2B, ZKSCAN4, ZNF143, ZNF19, ZNF214, ZNF225, ZNF263, ZNF282, ZNF333, ZNF354B, ZNF382, ZNF394, ZNF444, ZNF473, ZNF491, ZNF532, ZNF549, ZNF554, ZNF559, ZNF573, ZNF606, ZNF630, ZNF701, ZNF704, ZNF740,
ZNF805, ZNF862, ZNF888, ZNF892

Silenced gene: SBNO1
